Organism: Homo sapiens
Source: Enrichr library L1000 Kinase and GPCR Perturbations
Set type: genes differentially expressed after knockdown, knockout, mutation or overexpression of the named gene
Resource: https://clue.io/

Up-regulated or higher (300):
ADGRF1, UBIAD1, KCNK10, NOD1, GNL3LP1, RUNX2, KCNA2, CXXC4, KRT38, GRIK4, ALDOAP2, SLC25A13, POMT1, ARL15, TERF2IP, DOLK, GJB3, DNM1, ABO, FAM234B, SEMA4G, GSN-AS1, COPZ2, ZNF668, VAMP4,
HTR1A, NOS1, CCDC134, TUBBP5, ADAM20, P2RX3, DUSP13B, USP7, RAP2B, LOC100130331, KCNQ3, LPCAT3, TRAFD1, CLCN1, HEYL, CCZ1, SZRD1, PAFAH1B2, RBFA, HLA-DOA, RAB6A, GNAT1, PDE6A, MAP3K13, GPR45,
GADD45GIP1, XRCC4, GAS2L1, HOXC13, ASTN1, UBE4B, TRPM6, GPATCH3, ASIC2, SH3BP2, CADM3, MRC2, TRAF2, C13ORF41, ITPKC, SAFB, OCLM, C14orf93, STARD8, EPCIP, PRCC, BORCS6, ADCK2, DDIT4, ABLIM3,
GAS8-AS1, LGALS14, MDFI, STEEP1, MKS1, RPL3L, HYAL4, OR10H2, TOM1, ZKSCAN3, CYTH4, MRTFA, RORC, TBC1D22A, ZNF154, DAB1, DRG1, TEX261, INTS9, LOC100131532, MTMR8, LOC80054, HOXA2, SCN5A, LRRC3,
MAPRE3, AKAP13, TLX1, OR12D2, VPS13D, CRYGC, APOOL, DNAH9, RDH8, LMX1B, FLT1, NEK9, RNF2, RANGAP1, EIF4G2, LOC79999, SLC12A4, PRUNE1, GPR107, KDELR3, HERC2P3, SMARCD2, LPL, DPM2, PPP1R26,
PCDHGA3, RALGAPB, TAF1, TARDBP, HLCS, TGFB3, ZFTRAF1, SIRT4, OR1F2P, RAP1B, WWP2, MRPS14, ZDHHC3, AVL9, CFAP70, EWSR1, TNFAIP1, OPRM1, DENND6B, CCDC87, PARD6B, ESPN, LMTK2, NAGA, RHO,
PRX, PHKA2, IVD, GOLIM4, TAS2R16, CCDC186, OR2F1, NDUFAF1, ATF7, XRCC6, FKBP4, HOXA6, CACNG5, ZNF688, COX10, CERNA1, ARHGAP45, FSHB, SPRR1A, EYA3, HOXC8, ZNF79, PCDHB12, KCNS1, NCBP1,
LOC51145, NOL12, TCL6, DICER1, DOCK9, HNF4G, DNAJC16, MDM2, AP4S1, TRMO, CYP2U1, LIG3, GABRA3, TTPA, SIRT3, AKAP5, TRPC7, GPR3, DOLPP1, KCNA10, CATSPERZ, RAB30, TSSC4, PPP1R2, LILRA2,
MIA2, RNF40, CDC37, IBA57, ASMTL-AS1, CPLANE2, LATS1, POLDIP3, ARAP1, JHY, SRC, FTSJ3, MRM1, APBA1, PHAF1, MGAT5, ATXN7L1, MYL6, DLX6, IL19, PTPN6, CDC42EP1, SCNN1D, HIF3A, TBX1,
GLRA2, TMEM209, PNPLA2, PCSK6, NPY6RP, TRPV5, OPRL1, TADA2A, RNF141, ZBTB17, C3orf36, MAPK8IP3, FEM1B, ASCC2, POLR1F, FEZ2, PAOX, SLC6A5, CIZ1, BRD1, MSX2, SPIDR, FAM174B, EXOC6B, METTL13,
MTOR, ATPAF2, PIGC, ZER1, KCNH1, GML, EHD2, ARHGEF15, QSER1, PCDHB13, IQCE, CACNB1, C22orf46P, GCNT4, SHBG, SLC39A9, ZNF391, NR2C2, TBC1D30, LINC01565, VPS16, BPY2, VPS33A, OTUD7B, MYL7,
HOXB3, SP2, DNMT1, KCNJ10, MED14, RASSF8, GTF2E1, CAMKMT, FOXD2, CDKL2, HAP1, HMOX2, ULBP1, ZNF550, CCL1, CALML3, USP20, GLP1R, IL36A, KSR1, DHRS1, SUPT6H, SP4, NPHP1, MKRN7P

Down-regulated or lower (300):
COLQ, MICOS10P1, DBF4B, MINDY2, AIRE, DELEC1, INTS15, JAK3, PMCHL1, PCNX1, MLN, AGBL3, RFPL1, NEUROD4, SARDH, MYO7B, NR4A1, LOC400084, GREB1, CILK1, ADGRG3, CPLX2, C5AR2, OTUD4, CLCNKB,
FGF18, GOLGA6A, PURG, FGF6, KCNK15, RGS3, ZNF529, PCDHGA11, GRIN2B, IL3, CYP2A7P1, CEMP1, RPL7A, LOC257152, ZNF80, H4C1, ICE2, PDPK1, CABP5, NRDE2, GVINP1, OR2J2, PRKAA2, ICAM4, CMKLR2,
DOK3, NDUFB8, SOX14, SAMD4A, ZNF778, KLHDC2, GPR85, TTC21B, RPS3A, RRM2, TPT1, MCF2, NTN3, DIAPH3, AAK1, LILRB5, LINC00260, TOMM40, RPS19, PCDH11Y, PCDHA6, GRIN2D, TSSK2, SIRT5, F2RL3,
SMIM2, ATG4B, FKRP, ANKH, FAM13B, SLC12A3, GUCY2F, GNAT3, IL22, DRD2, JPH2, FGF2, ADRA1A, CDK13, MERTK, TXNRD2, KRT19P2, LRIT1, SLC2A4, BAIAP2, RRAGB, TSPAN2, MED25, RHBG, BMP3,
FOXB1, NCKIPSD, GJA5, RPS4X, BOK, LOC100294145, SLCO1A2, TAS2R9, MROH9, MTR, NPAS2, ZNF41, SEC14L4, KCNC3, FASLG, RPL23AP53, OR2J3, VN1R1, SCN11A, HCN4, SMR3A, MYNN, PBRM1, HIC1, DCHS2,
IL23A, PPIA, MAK, IL17A, KIAA1661, TEX41, VHL, SYCE1L, RPS12, CYP19A1, KRT32, PGP, OR2B6, NOS2, RPS10, HR44, TRAIP, CRACDL, LOC100506571, ADAMTS13, GDNF, ELK4, TAAR3P, PLSCR2, DPYSL4,
CD28, GPR173, ZNF343, GNRH1, RPS27, LINC00588, POFUT2, DISC1, MAGEB3, RPL31, ZNF771, CLOCK, RPS16, GUCA1B, PMFBP1, BMP8A, OCM2, RPL30, CCDC144A, VCPKMT, ZNF492, RPA1, ELP6, PRDM16, FBXO4,
RPL19, WRNIP1, PLA2R1, ATP2B3, SNRNP200, RPLP1, LCOR, FLJ11292, RNASEH2B, GLRA1, IMPG2, MC3R, HCRTR2, KRT35, RPS20, BRWD1, IL4, MAGEC3, RPS18, NAALADL1, GLRA3, OR7E24, TRPM1, GIPR, PRKN,
FGF16, SLCO5A1, PIN1P1, ZNF518A, FSHR, ZNF695, MOK, SLC25A42, TIAL1, FOXD3, EIF5B, CDKL3, RPL41, ANGPT4, RPL32, IL2, IL18RAP, CHRNB4, CYSLTR1, CD244, GPR137, FBXW10B, NUP54, RPS7, HTN3,
AQP2, ADGRB3, SSX2IP, DRD3, TRMT44, RPL17, USP34, PITPNA, FANCA, ANTXR1, MAL, RREB1, PAX4, SLC25A4, HEXA-AS1, URB2, DYM, MAGEB4, NPVF, NOX3, ANKS1B, OMP, CSF2RA, BTC, HNF1A,
ADAMTS20, ZNF362, KTN1, GAD2, RPS29, H3C1, SENP3, UBR4, RPL23A, PDC, RAVER2, CDY1, ADAMTS7, MYEF2, AZGP1P1, MSH4, H4C7, KIAA0408, LINS1, TSSK1B, GPR25, CCDC93, VPS53, CHRNA4, IRGC,
PGAM1, EPHA5, DRICH1, ETV2, RFPL3, GTPBP10, IL5RA, RPL27, ENOX1, FAM182B, RPS14, KEL, CRYAA, CCNT2, KCNJ14, ZNF234, TRIM17, MAP4K5, SPART, PPBPP2, LHX5, SLC5A4, FERMT2, VAC14, RPL5

Gene set: PRKCH knockdown 96h HCC515
